# Cell-essential genes in SNU-61

Organism: Homo sapiens
Source: BioGRID ORCS
Library: Human CRISPR Library v.1.1 (CRISPRn, knockout, Cas9)
Format: Pool, negative selection
Genes scored: 17995
Analysis: BAGEL
Hit criterion: Score.1 (Bayes Factor) > 0.0
Study: Behan FM (2019), PMID 30971826

Genes with a Scaled Bayesian Factor (BF) greater than 0 were identified as fitness genes (hits) for this cell line in this CRISPR screen. The modified BAGEL analysis computed gene-level BFs by the sgRNAs by averaging them instead of summing them. A 5% FDR threshold was used.

Hits (1400):
RGPD6 USP17L5 RPL15 RPS12 PRELID3B CDK1 RPL26 INTS9 UBL5 UBE2I THOC2 SPC24 SNRPF SNRPE SNRPD3 SF3B5 RPSA RPS29 RPS28 RPS18 RPS15 RPS14 RPL37A RPL34 RPL31
RPL3 RPL21 RPL18A RPL12 RBM39 RBM14 RANGAP1 RAN PSMA6 PRPF38A PHF5A PCNA NPIPA5 SNU13 LRRC37A3 KIF23 KIF11 H2BC9 H2BC7 GINS2 GINS1 FAM86B1 DONSON DHFR CDC27
BCL2L2-PABPN1 ATP6V0C ABCE1 BIRC5 SNRPD1 DYNLRB1 GTF2E2 PUF60 PSMA3 CNOT3 SNRPG SRSF3 CKAP5 H2BC3 SF3B6 LTO1 MAT2A HMGCS1 GSPT1 DTL CSE1L SARS1 SF3B2 MYC PSMB3
CDC20 NUP160 UBA52 ATP6V1A SF3B3 SMU1 SRP19 POLR2B RPL13 PSMC4 ARIH1 SF1 POLD1 XAB2 KRAS CSNK1A1 POLR2K SEM1 MAD2L1 BIRC6 RPS21 RPL7 POLR2C TYMS SRBD1
RPS19 ATP6V0D1 GTPBP4 LYRM7 FARSB COPS8 SRP54 TPX2 RPS20 RPL17 NPLOC4 CLP1 RUVBL2 PHB2 CPSF3 RPS4X CCT3 CENPM AURKB HSPA9 VPS25 RPS8 YRDC TNP1 CARS1
RPL23 SNRPA1 RPA3 DARS1 ANAPC10 VCP YARS1 DHDDS CDC7 HSPA8 HNRNPK TICRR WDR33 GINS4 RBX1 RACK1 RPS15A ERH TOP2A RPS3 PLGLB2 RRM1 EIF1AX ARL2 WEE1
PDPK1 RPS23 RPS11 POLR2A XRCC6 EGFR PSMD11 RPL11 PPP1R11 LRR1 SOD1 POLR3A RPL27A PLK1 RPA1 EEF2 CTDP1 SAE1 CFAP298 CDT1 RPL19 RCC1 ORC6 PPIAL4G RAD51
NARS1 PSMB4 ATP6V1B2 ERCC3 SF3A3 SPC25 COPB1 ALYREF SMARCA5 MED6 RPL30 EIF2B4 MED20 POLR2F EIF4A3 CHMP6 PSMA7 RBMX POLR3B CAPZB SSU72 HNRNPL PLK4 HAUS1 H2BC21
SEC61G RPLP1 LSM2 PPP2CA FAU VCY INCENP RPS7 TSG101 MED11 PRPF19 SKP1 RPL8 DAD1 BCAS2 PRELID1 PRPF31 RPAP1 PSMC3 SCAP TONSL PKMYT1 PHB1 MCL1 HJURP
NOP58 SMAD4 INTS11 SACM1L MFAP1 PPP1R12A ELOC EXOSC4 CIAO3 TIMM23 EIF2B3 HAUS3 MAK16 LCE1E SPDL1 NCAPG NRDE2 MCM7 SS18L2 WDR1 NUP88 ESPL1 POLR1F DHX9 IARS1
CCT4 NUDT21 QARS1 RPS5 GTF2B H2BC4 GMPS NUP85 UBR4 DBF4 COPB2 PFDN6 DTYMK UPF2 PSMB6 RPS16 CENPK EIF2B2 DHX15 MED14 NEDD8 ATP6V1C1 PHAX SART3 ACO2
MCM2 TRMT112 SEC13 KCMF1 GTF2E1 NAA50 UFD1 CDC16 MPHOSPH10 CHMP2A CDC37 COPS6 PCID2 IPO13 EXOSC9 SMC4 BOP1 KIN POLR2H VPS28 ELOB ATP5F1A FIP1L1 EFTUD2 TCP1
LSM4 PPIL2 COPS5 CDC5L TADA2B GPN2 PSMD3 TTC27 CFLAR DDOST ISCU PRAMEF6 DDB1 SNRNP25 CDK7 TUBG1 WDR43 PPP1CB NCBP2 SNRPB2 CCNH PCYT1A EPRS1 SRSF7 CDC123
POLR2E NOL6 DYNC1I2 RPL24 MCM3AP YJU2 MT1E TSR2 POLR2L DUT ZNHIT2 EIF3D RPL5 RPL32 CENPW UBA6 RPS2 CMPK1 LUC7L3 SRP68 NCBP1 EIF4E PRPF38B AARS1 SYMPK
CSNK2B KRR1 LSM3 SUPT5H CHEK1 NAPA RPS24 RPS25 NOP16 POP5 CTNNB1 H2AC17 POLR2D RSL1D1 H2BC15 ATP2A2 GNL3 PRMT1 SNRNP27 ACVR2A NUP155 RPL23A PRC1 RTF2 LSM7
SNRPD2 LARS1 TTC1 SMNDC1 CDC6 RPL18 TANGO6 HAUS5 NRBP1 CENPA HAUS7 CDC45 PABPC1 CFL1 ANKLE2 POLR3F RPF2 COPA POLA2 CRNKL1 URI1 TXNL4A TUT1 SF3A1 PSMB1
CCT2 U2AF2 COX7B RPL36 SASS6 NKAP TBCD RPS9 EIF3B PSMA4 LSM5 RB1CC1 DDX54 MED30 NIFK KLF5 RRM2 YBX1 RPL14 UPF1 CENPN PPP1R15B COPS2 DDX20 PSMA2
ALG1L1P NMD3 EIF3F UBTF TUBGCP4 PRIM1 APC ALG2 PSMC6 PAFAH1B1 EXOSC6 SUPT16H VDAC1 PREB CCNK CCNA2 ANAPC1 NSF GRB2 PSMD2 DDX10 RFC4 BRF2 KPNB1 AKIRIN2
HEATR1 ZNF813 ECD GRPEL1 SRSF2 GTF2A2 PSMA5 ZNF407 NUCLEOLIN NUBP1 RPL7L1 POLR1C THOC5 EDF1 EXOSC3 DHX37 TUBGCP6 USP39 DDX39B HAUS8 BUB3 CRCP RBM22 RBM17 NUP93
PDCD7 NEDD1 CCT8 U2AF1 PPP1R2 TUBGCP3 LCE2A DR1 RPL38 H2AC14 GGTLC2 TRIM49D1 EIF3I NUDC NUF2 SRSF1 TRAPPC8 CCT6A SLC9B1 BYSL CHAF1B KNL1 VARS1 CLTC MED22
XRN2 EIF2B5 RNF4 PRPF8 CDC73 NUDT4 RRN3 CWC22 ATP1A1 MED28 UXT HDAC3 PSMD12 UTP15 EXOSC2 RAC1 SSX4 H2BC11 LSG1 RBBP6 ENY2 SF3A2 FBL ATP6V1G1 TRAPPC3
MIS12 SRFBP1 TINF2 MCM5 TARS1 PSMB2 HYDIN GSK3B SF3B1 AFG3L2 TUBGCP2 NUS1 ATP6V1E1 ATP6V1H SMC2 TIMELESS HINFP RAD21 NUTF2 TFIP11 POLR3C POLR2I CSTF3 ZRSR2 ELL
PFN1 TOP1 PMF1-BGLAP MED4 RPL10A PPP1R7 RPL7A IGBP1 HCFC1 MARS1 MCM6 SNRNP70 RNF113A EIF2S3 UBA1 TBC1D3F NUP133 INTS3 POLR1B NAT10 TBCB RFC5 AP2S1 SNW1 CTCF
ZCCHC9 IMP3 SENP6 USPL1 EIF6 GPN1 FDX2 MED31 PPAN YPEL5 MED10 DDX56 SAP30BP HIKESHI PIK3C3 CENPE MDN1 PMPCB VIRMA PDCD11 WDR70 SNRNP200 TUBA1C CDK9 KRTAP5-10
RHOQ ARCN1 PPP1R10 CDK11A CLSPN ZBTB17 SPIN2A PNO1 PMF1 INTS4 NUP214 MT1H MRPL34 DDX47 TMEM183A MED12 RPL35 AQR TXN ATG9A INTS7 RIOK2 RPLP0 UTP11 UBE2M
NXF2 KIF18A NAA15 BRD4 COPZ1 DHX16 WDR3 KCTD10 RSL24D1 ELP3 RPL22 RRP9 ALG11 PLA2G10 FIS1 CLASRP GPS1 EXOC2 PLRG1 RPLP2 RPS13 SHOC2 729574 LIMS4 ARPC4
RNMT EXOSC7 CCT7 PSMA1 ATP6V1D SNAPC4 RPL4 NOL10 NDUFAB1 DHFR2 NIP7 PFAS TRAPPC1 CCNB1 MCM10 CENPC NUP62 EIF3A RPS6 AP2M1 USP5 KARS1 SMG1 C2orf76 ASCC3
ACTR10 NOP56 BNIP3 BUD23 GTF3C2 RPL27 POLR3K ZBTB11 HSP90B1 ATR SDAD1 ACTB RIOK1 TOP3A IFNL2 BMPR1A PTMA ORC1 RFC3 NDUFB9 PWP2 XPO1 RPL28 MED19 MASTL
ZNF335 SNRPB CDCA8 EIF3G BRF1 SNRNP35 NSA2 PAK1IP1 KRTAP5-6 LARP1B CTPS1 WDR7 PSMD13 MEPCE BRIX1 LYRM4 DSN1 NAA20 SMC3 ARMCX6 SPCS3 DEFB128 RNF20 LTV1 DDX18
FTH1 PSMD4 KRTAP4-11 RACGAP1 LCE1F VMP1 AHCTF1 PISD EIF1 MAX POLR3E PTPN11 MTBP ELP5 TUBGCP5 MYBL2 MFN1 TRAF7 TUBA1B SSRP1 NFS1 DNM2 POP1 PABPN1 ACTL6A
RBBP4 DMAP1 GTF2H2C CHAF1A ZPR1 RCL1 POLD3 GTF2F2 RARS1 ABT1 ATP6AP2 ANAPC2 PFDN2 UBE2H EIF3E TFRC SLC39A7 TCEAL7 SF3B4 HYPK EIF5 EIF3J PSMC2 SRP9 PSMB7
FAIM TAF6 CAD RPL6 TBL3 NDUFA8 ANAPC4 NOL7 COX17 MMS22L UTP20 WDR77 INTS1 MBTPS1 FARSA BANF1 GNL3L SUPT6H TNPO3 WDR75 TAF10 BCLAF1 TOPBP1 DYNC1H1 ATP5PB
THAP5 TOMM22 CEP192 ATXN10 PSMD14 SMC1A RNGTT TRNT1 GARS1 SNAPC2 SON AKTIP RAE1 RFC2 PTPN23 TOMM20 GAK SIN3A GNL2 TRIM37 PSMD1 NOL12 SEH1L RAB7A SKAP2
CPSF2 SUPT7L STXBP3 TXNL4B CRKL KAT8 DDX46 STX4 CCT5 TOMM40 DCTN2 GTF3C3 EIF2S2 STN1 IGF1R VCX H2BC8 RPL35A EXOSC5 FCF1 HGS HEPN1 CD86 GUK1 POLR2G
SGO1 TMA7 MRPS10 ATP5F1B CRLS1 HNRNPU TRRAP DCTN3 NUP98 BUB1 DDA1 ABCF1 EIF2S1 PPIL4 POP4 METTL14 ATP5F1D GTF2H2 VPS52 RPL29 EEF1A1 PRDX3 PPWD1 ZFP14 ISCA1
LIN52 ABCB7 PRMT5 HTATSF1 YAE1 IMPDH2 RPAIN CYFIP1 RNPC3 TPT1 COPS4 GPKOW WARS1 TIMM13 HMGCR ARHGEF5 TRAPPC11 DKC1 COPG1 SUMO2 NOB1 ANAPC5 NRF1 ARHGAP11B ERCC2
RMI1 XCL1 H2BC13 ESF1 POLE BTAF1 UBE2D3 EIF3C TADA3 KRTAP5-8 NOL9 GMPPB NHP2 NAA10 RPAP2 C1D HAUS6 YAP1 UBA2 MCM4 ANKRD49 BUD31 ERVW-1 ERCC6-PGBD3 TMTC3
RBBP8 PPP4C ARGLU1 NCAPD2 EIF4G1 KRTAP9-4 SNRNP48 MT1B IFITM3 H3-4 TMEM168 HAUS2 SNAPC1 IMP4 RABGGTB ZNG1A TAF12 WDR5 DDX41 PCBP2 WFDC9 CRCT1 SCGB1C1 WDHD1 NFYC
RABL2A KANSL2 POM121C GBE1 GTF2IRD2B ASH2L DNAJC8 PRKACA POTEJ AAMP DDX5 SRSF10 SCAF11 EXOSC8 DMRTC1 RPP14 NUP50 NAA38 DPPA3 PRPF6 MTREX SCD SCFD1 ANAPC11 MYBBP1A
SLU7 USP12 CTAG1B THOC3 DPH3 TARDBP RRS1 CKS2 ZNF790 RPP38 PRB1 ATP6V0B PCBP1 ELAC2 SKIC8 NOC2L RHEB IK POLA1 OLA1 OTOP1 ISG20L2 BMS1 RAMAC CLNS1A
AATF INTS6 NUP205 SDHC DDX51 CACTIN CFHR3 DDX21 MIX23 PPP1CA SFPQ PSMG4 TAF13 POMP LCE1A HARS1 NAMPT LIMS3 PNPT1 RPL13A DCTN5 TIPIN AP1S2 OIP5 GMNN
LGALS9 SDE2 RPA2 KRTAP5-11 DAP3 INO80B NVL VPS37A TACC3 UTP4 GET4 HAUS4 SNAP23 SLC25A3 MED27 NOPCHAP1 CCDC86 LCE2C ZNF830 RRP7A INTS2 WDR36 MCM3 ELP4 PSMC1
UBAP1 ZBTB7B NLE1 DPAGT1 TM2D3 JPT1 HSBP1 ANLN ZNF569 INTS8 FBXO5 RPS27A ZC3H11D CXCL11 RAB11A VPS29 GTF3C1 GBF1 ISY1 H2AJ DEPDC1 NPAT RPS10 DHX8 SLC7A6OS
ORC4 BORA TP53RK MZT1 FAM32A HNRNPA2B1 ARPC3 LCE5A USP36 PDRG1 MAU2 TBCA PSMD7 HNRNPA1 NCKAP1 ALDOA NDUFB3 BUB1B VPS53 CCNC FUBP1 NELFA EIF3H DCLRE1B DCTN4
EBNA1BP2 UBB TPTE2 LSM11 EGR2 UPK3BL1 TCAF1 FOXP2 H2AC6 GINS3 CDK4 LIN9 EZH2 SNUPN NDUFAF1 PES1 SRRT RIC1 GTF2H4 ACTG1 RPRD1A TAF1B TAF1C MST1 PNN
BANP ZC3H8 ACTR2 FAM76B NCAPH NDC80 DEFB106B PYURF TRPM7 ESS2 TPTE SPDYE1 ZNG1C SETD2 ZMAT5 TAF5L VHL GOLGA6A CC2D2B EIF4A1 DIMT1 DNAJA1 RNPS1 MALL S100G
RAET1L ATP6AP1 SAP18 TRIM38 ATP5PO ARHGEF35 SMG5 H2AB3 RBM8A TMEM71 SNAPC3 H2BC6 FAM50A DYRK1A KRTAP5-1 METAP1 GOSR2 PIK3CA WDR18 TMEM14B BRD2 TOE1 LCE3D YES1 TFDP1
CDC23 PMPCA ARHGEF38 H3C13 TLK2 PRAMEF7 MED18 RBM19 MAD2L1BP ALG14 TMEM243 PSMG3 DNMT1 DDX3X EIF5A RRP12 CHMP3 LCE2D EIF2B1 GGTLC1 DEFB125 TIMMDC1 KAT5 RPRD1B TRAPPC2
ACTR3 CXCL2 CHERP TSLIG1 COP1 GTF2IRD2 PRAMEF11 CHKA GART PCDHA12 H2BC5 WDR12 LPGAT1 STX18 DENR GTF2A1L DHPS CENPL ATL2 PDCL SKA2 RNASE12 CDCA5 NDOR1 NDUFA13
RTF1 XRCC5 RCN1 SARNP TAF7 MCTS1 ATG12 ALG1 ZNF486 EXT2 KRTAP12-4 PGAM1 H3C1 ADAR RPE RBM10 TPR WASF2 GTF2H1 NUP58 FCHO2 ZNF285 ATP6V1F ACACA RAB10
LRTM2 VMA22 TCF7L2 RBMX2 WBP4 WDR83 NASP GTF3A FBXW11 ZNF492 SUDS3 YEATS4 BBS5 ALG6 AXIN2 ZNF20 ULBP2 SLC35B1 AMD1 TBCC SGF29 UTP18 FSAF1 PRPF18 BAP1
PRAC1 TAS2R46 PTGES3 EPHA3 VN1R1 TMEM242 TNPO1 DBR1 TPI1 MRPL36 SKA3 SRP72 TIMM10 GOSR1 TMED10 NFYA FANCI NDUFB1 CIMAP3 MICOS10 TMEM258 FNTA ZRANB2 TTC19 STRADB
ARPIN-AP3S2 MAD2L2 GABPA TTK AKR1B15 SINHCAF PSMD6 CPSF6 METTL16 GEMIN5 CD48 RFWD3 RPN2 RRP1 INTS5 PIK3R4 ZNF534 NME2 TBCE SH3BGRL NUMA1 CCDC181 ZNF559 RAB1A CSNK2A1
CIAO2B CHCHD4 NOM1 NUBP2 POLD2 RCOR1 GCSH SSX1 VPS16 TKTL1 WDR25 RBM25 CIAO2A LCE1B KERA ZNF429 STT3A CTC1 ECT2 TVP23C NAP1L4 MVK MFN2 DDX27 SREK1
SPATS1 AP3S1 XRCC4 OPA1 CPSF1 DDX49 STK3 EMC7 INO80 SLC25A38 RAP1B RAET1G UQCRFS1 ETF1 ZBTB35 PGAM4 GEMIN6 DHX36 LETM1 CINP DYNLT5 KDM5C HNRNPC GTSE1 SRCAP
MRPS21 POLR1E RBM7 NSL1 ENAH PRAMEF22 ATRIP VMA12 UBE2L3 ARPP19 RMP64 DRAM2 FAM120A2P TCOF1 SLFN12L CLIC4 RAB6A EIF3M TIMP2 TIMM44 PAM16 UGT1A6 GLYATL1 TRIM64B ACTR6

Cells: SNU-61 (Cancer Cell Line)
Setup: Timecourse, 14 Days
Phenotype: cell proliferation
